Organism: Homo sapiens
Source: Harmonizome dataset Carcinogenome Chemical Perturbation Carcinogenicity Signatures
Set type: small molecule perturbation
Association: gene-small molecule perturbation associations by differential expression of gene following small molecule perturbation
Measurement: gene expression by L1000 assay

Increased expression (38):
AMDHD2 LCN2 INPP4B TXNRD1 UGDH HLA-DRA BZW2 ST3GAL5 ABCB6 CHN1 CYCS HLA-DMA KEAP1 DYNLT3 DYRK3 PPARG NOTCH1 MYC UBQLN2 MYLK ABHD4 E2F2 ADAT1 ADGRE5 GATA3
PRR15L CCNF ANO1 USP6NL CBR1 MMP1 NUP42 RRAGA ABL1 TCFL5 P2RX7 SQSTM1 METTL8

Decreased expression (26):
IARS2, CASP7, GNAS, CCNB2, DNM1L, CDC20, TP53BP2, OXA1L, LOC124907782, LAP3, RALA, KDM3A, NRIP1, DSG2, ITGAE, CDKN1B, DUSP6, VAT1, CASP3, TSPAN4, GDPD5, BACE1, CACNA2D1, LMBR1L, PHKA2,
ADI1

Set: CRCGN013_HEPG2_24H:L14
emodin 10.0 um perturbation at 24 h in HEPG2 (Carcinogenome)
